Set: Furosemide_A-172
Species: Homo sapiens
Database: Harmonizome dataset Tahoe Therapeutics Tahoe 100M Perturbation Atlas
Description: Furosemide perturbation in A-172 cell line (Tahoe Therapeutics)
Set type: drug perturbation
Association: gene-drug perturbation associations by differential expression of gene following drug perturbation
Measurement: gene expression by RNA-seq

Increased expression (100):
- PODXL (podocalyxin like)
- DCBLD2 (discoidin, CUB and LCCL domain containing 2)
- AHNAK (AHNAK nucleoprotein)
- CD44 (CD44 molecule (IN blood group))
- PLAT (plasminogen activator, tissue type)
- GAPDH (glyceraldehyde-3-phosphate dehydrogenase)
- ANXA2 (annexin A2)
- TRIO (trio Rho guanine nucleotide exchange factor)
- ABL2 (ABL proto-oncogene 2, non-receptor tyrosine kinase)
- NDRG1 (N-myc downstream regulated 1)
- SPTBN1 (spectrin beta, non-erythrocytic 1)
- SQSTM1 (sequestosome 1)
- FLNA (filamin A)
- BHLHE40 (basic helix-loop-helix family member e40)
- FLNB (filamin B)
- MT2A (metallothionein 2A)
- ELL2 (elongation factor for RNA polymerase II 2)
- HSP90AA1 (heat shock protein 90 alpha family class A member 1)
- ABCA1 (ATP binding cassette subfamily A member 1)
- AHNAK2 (AHNAK nucleoprotein 2)
- THBS2 (thrombospondin 2)
- KCNMA1 (potassium calcium-activated channel subfamily M alpha 1)
- DST (dystonin)
- HNRNPA2B1 (heterogeneous nuclear ribonucleoprotein A2/B1)
- HDAC9 (histone deacetylase 9)
- PALM2AKAP2 (PALM2 and AKAP2 fusion)
- HLA-C (major histocompatibility complex, class I, C)
- HSP90B1 (heat shock protein 90 beta family member 1)
- SPARC (secreted protein acidic and cysteine rich)
- NUCKS1 (nuclear casein kinase and cyclin dependent kinase substrate 1)
- EIF4G2 (eukaryotic translation initiation factor 4 gamma 2)
- SMC4 (structural maintenance of chromosomes 4)
- B2M (beta-2-microglobulin)
- ITGA2 (integrin subunit alpha 2)
- ENO1 (enolase 1)
- AKAP12 (A-kinase anchoring protein 12)
- RTN4 (reticulon 4)
- HSP90AB1 (heat shock protein 90 alpha family class B member 1)
- GBE1 (1,4-alpha-glucan branching enzyme 1)
- TPM3 (tropomyosin 3)
- MYH9 (myosin heavy chain 9)
- TMSB4X (thymosin beta 4 X-linked)
- OGA (O-GlcNAcase)
- ARHGEF10 (Rho guanine nucleotide exchange factor 10)
- FNDC3B (fibronectin type III domain containing 3B)
- RHOBTB3 (Rho related BTB domain containing 3)
- PTPN14 (protein tyrosine phosphatase non-receptor type 14)
- ASPH (aspartate beta-hydroxylase)
- ANKRD11 (ankyrin repeat domain 11)
- LRRFIP1 (LRR binding FLII interacting protein 1)
- PBX3 (PBX homeobox 3)
- VEGFA (vascular endothelial growth factor A)
- KLF6 (KLF transcription factor 6)
- PABPC1 (poly(A) binding protein cytoplasmic 1)
- ZMIZ1 (zinc finger MIZ-type containing 1)
- KLF7 (KLF transcription factor 7)
- ITGB1 (integrin subunit beta 1)
- TOP2A (DNA topoisomerase II alpha)
- PRELID2 (PRELI domain containing 2)
- NAV2 (neuron navigator 2)
- STC1 (stanniocalcin 1)
- CSTB (cystatin B)
- UAP1 (UDP-N-acetylglucosamine pyrophosphorylase 1)
- SRRM2 (serine/arginine repetitive matrix 2)
- SEPTIN7 (septin 7)
- HLA-B (major histocompatibility complex, class I, B)
- HELZ (helicase with zinc finger)
- NFE2L1 (NFE2 like bZIP transcription factor 1)
- SERPINE1 (serpin family E member 1)
- ARL6IP1 (ARL6 interacting reticulophagy regulator 1)
- TFPI (tissue factor pathway inhibitor)
- ANLN (anillin, actin binding protein)
- NAP1L1 (nucleosome assembly protein 1 like 1)
- SLC6A6 (solute carrier family 6 member 6)
- IQGAP1 (IQ motif containing GTPase activating protein 1)
- HIVEP2 (HIVEP zinc finger 2)
- ANKRD36 (ankyrin repeat domain 36)
- ERRFI1 (ERBB receptor feedback inhibitor 1)
- CTSB (cathepsin B)
- PLAUR (plasminogen activator, urokinase receptor)
- ADAR (adenosine deaminase RNA specific)
- PLEC (plectin)
- CENPF (centromere protein F)
- ARRDC3 (arrestin domain containing 3)
- HLA-A (major histocompatibility complex, class I, A)
- BNIP3L (BCL2 interacting protein 3 like)
- DSG2 (desmoglein 2)
- FNIP1 (folliculin interacting protein 1)
- PLOD2 (procollagen-lysine,2-oxoglutarate 5-dioxygenase 2)
- EEF2 (eukaryotic translation elongation factor 2)
- MACF1 (microtubule actin crosslinking factor 1)
- SOX9 (SRY-box transcription factor 9)
- NAV1 (neuron navigator 1)
- TM4SF1 (transmembrane 4 L six family member 1)
- HIVEP3 (HIVEP zinc finger 3)
- POTEF (POTE ankyrin domain family member F)
- TUBB4B (tubulin beta 4B class IVb)
- MYOF (myoferlin)
- GOLGA4 (golgin A4)
- RAB7A (RAB7A, member RAS oncogene family)

Decreased expression (100):
- VIM (vimentin)
- TMSB10 (thymosin beta 10)
- IGFBP3 (insulin like growth factor binding protein 3)
- ADAMTS6 (ADAM metallopeptidase with thrombospondin type 1 motif 6)
- COL8A1 (collagen type VIII alpha 1 chain)
- ABI3BP (ABI family member 3 binding protein)
- FN1 (fibronectin 1)
- SUCNR1 (succinate receptor 1)
- COL5A2 (collagen type V alpha 2 chain)
- COL1A2 (collagen type I alpha 2 chain)
- SCD (stearoyl-CoA desaturase)
- TPM1 (tropomyosin 1)
- KCNQ5 (potassium voltage-gated channel subfamily Q member 5)
- CUX1 (cut like homeobox 1)
- CACNA2D3 (calcium voltage-gated channel auxiliary subunit alpha2delta 3)
- FBN1 (fibrillin 1)
- DIRAS3 (DIRAS family GTPase 3)
- RSAD2 (radical S-adenosyl methionine domain containing 2)
- FTL (ferritin light chain)
- MRPS6 (mitochondrial ribosomal protein S6)
- SEMA5A (semaphorin 5A)
- ZBTB20 (zinc finger and BTB domain containing 20)
- MEIS2 (Meis homeobox 2)
- S100A6 (S100 calcium binding protein A6)
- LMNA (lamin A/C)
- TNS3 (tensin 3)
- MX2 (MX dynamin like GTPase 2)
- IFITM1 (interferon induced transmembrane protein 1)
- TENM3 (teneurin transmembrane protein 3)
- FLT1 (fms related receptor tyrosine kinase 1)
- S100A10 (S100 calcium binding protein A10)
- DKK1 (dickkopf Wnt signaling pathway inhibitor 1)
- AUTS2 (activator of transcription and developmental regulator AUTS2)
- TAPBP (TAP binding protein)
- KRT81 (keratin 81)
- LOX (lysyl oxidase)
- LDLRAD4 (low density lipoprotein receptor class A domain containing 4)
- JAZF1 (JAZF zinc finger 1)
- MSI2 (musashi RNA binding protein 2)
- FRMD4A (FERM domain containing 4A)
- SORBS2 (sorbin and SH3 domain containing 2)
- INSIG1 (insulin induced gene 1)
- NPR2 (natriuretic peptide receptor 2)
- RPLP1 (ribosomal protein lateral stalk subunit P1)
- SAMD9 (sterile alpha motif domain containing 9)
- BSG (basigin (Ok blood group))
- PCDH7 (protocadherin 7)
- TAGLN2 (transgelin 2)
- RIGI (RNA sensor RIG-I)
- SRPK2 (SRSF protein kinase 2)
- BMPR2 (bone morphogenetic protein receptor type 2)
- S100A4 (S100 calcium binding protein A4)
- ARL15 (ARF like GTPase 15)
- DHRSX (dehydrogenase/reductase X-linked)
- AKT3 (AKT serine/threonine kinase 3)
- EFNA5 (ephrin A5)
- WARS1 (tryptophanyl-tRNA synthetase 1)
- PKM (pyruvate kinase M1/2)
- HOXD10 (homeobox D10)
- PTMA (prothymosin alpha)
- TUBB (tubulin beta class I)
- GULP1 (GULP PTB domain containing engulfment adaptor 1)
- PDE4D (phosphodiesterase 4D)
- SOD2 (superoxide dismutase 2)
- TOX (thymocyte selection associated high mobility group box)
- COL1A1 (collagen type I alpha 1 chain)
- P4HA2 (prolyl 4-hydroxylase subunit alpha 2)
- FGF13 (fibroblast growth factor 13)
- PRRX1 (paired related homeobox 1)
- CCM2 (CCM2 scaffold protein)
- HNRNPU (heterogeneous nuclear ribonucleoprotein U)
- FADS2 (fatty acid desaturase 2)
- XKR6 (XK related 6)
- IFI27 (interferon alpha inducible protein 27)
- MAML2 (mastermind like transcriptional coactivator 2)
- SP100 (SP100 nuclear body protein)
- OASL (2'-5'-oligoadenylate synthetase like)
- VEGFC (vascular endothelial growth factor C)
- GDF15 (growth differentiation factor 15)
- CBX3 (chromobox 3)
- UNC5C (unc-5 netrin receptor C)
- IL7R (interleukin 7 receptor)
- PEA15 (proliferation and apoptosis adaptor protein 15)
- LY6E (lymphocyte antigen 6 family member E)
- P4HB (prolyl 4-hydroxylase subunit beta)
- COL5A1 (collagen type V alpha 1 chain)
- PRSS23 (serine protease 23)
- ATRX (ATRX chromatin remodeler)
- UQCRQ (ubiquinol-cytochrome c reductase complex III subunit VII)
- LAP3 (leucine aminopeptidase 3)
- IL32 (interleukin 32)
- ZNF609 (zinc finger protein 609)
- MAP4 (microtubule associated protein 4)
- TAOK1 (TAO kinase 1)
- HSPB1 (heat shock protein family B (small) member 1)
- TMEM165 (transmembrane protein 165)
- ECM1 (extracellular matrix protein 1)
- NUPR1 (nuclear protein 1, transcriptional regulator)
- CCT4 (chaperonin containing TCP1 subunit 4)
- SLC38A1 (solute carrier family 38 member 1)
